AF-71-GL94_1uM
Homo sapiens, Harmonizome dataset NIBR DRUG-seq U2OS MoA Box Gene Expression Profiles

Dose=1uM, 2-(5-chloro-2-methyl-N-methylsulfonylanilino)-N-(2,6-difluorophenyl)acetamide (Novartis, 2210370)

Link: https://pubchem.ncbi.nlm.nih.gov/compound/2210370
Set type: drug perturbation
Association: gene-drug perturbation associations by differential expression of gene following drug perturbation
Measurement: gene expression by RNA-seq

Increased expression (3):
- GAPDH (glyceraldehyde-3-phosphate dehydrogenase)
- RHOG (ras homolog family member G)
- PPDPF (pancreatic progenitor cell differentiation and proliferation factor)

Decreased expression (7):
PI4K2A ENDOG ANKRD10 RPIA OCEL1 RAB11FIP3 CCSER2
